SNX18
Homo sapiens, CM4AI KOLF21J CRISPRi Gene Perturbation Atlas, Harmonizome

Up-regulated genes (225):
ACTL10, ADHFE1, AGGF1, ALCAM, ALOX12B, ANGPTL8, ARID4B, ATG16L2, BRD7, C15orf61, C20orf204, C8B, CA9, CABP5, CBLN3, CCDC187, CCL5, CCR3, CD19, CD1C, CD69, CEBPE, CFAP20, CFAP206, CH25H,
CHRD, CHRNB2, CIMAP1A, CLEC4C, CLNK, CNGB1, COMP, CPO, CTXN2, CXCL2, CYP2A6, CYSRT1, DNAAF9, DNAH12, DNAH8, EMC9, EMILIN1, ENTPD8, EPHX4, FAIM2, FAM167A, FAM177B, FAM240C, FMR1, FOLR1,
FPR1, FUBP1, GAL3ST2, GALR2, GASK1B, GBP2, GJA4, GNAT2, GNAT3, GNG7, GNGT2, GOLGA6L4, GOLGA7B, GPD1, GPR12, GPT, GREM1, GRIN2D, GRIN3B, GRP, GYPB, HAVCR1, HBG2, HDGFL3, HDX,
HHATL, HLA-DPA1, HNF1A, HP, HS3ST1, HSD17B13, HSPA6, IBSP, ICOS, IDI2, IFNK, INPP1, ITGB7, KCNA1, KCNA2, KCND3, KCNE4, KCNJ16, KCNK15, KIAA1755, KLHDC3, LDHD, LGALS4, LIPH, LITAFD,
LMX1A, LOX, LRRC15, LRRC36, LRRC71, LRRC8D, LRRIQ3, LY6H, LYPLAL1, LZTR1, MAMDC4, MGAM2, MPV17L2, MR1, MRLN, MRPL1, MS4A13, MUC5B, NBPF11, NKD2, NOP56, NPIPB8, NPY2R, NRROS, NUDC,
NUPR1, OC90, OR56B4, OR6N1, ORM2, PCDHA2, PCDHGA4, PCLO, PDCD1, PDE4C, PENK, PHACTR3, PIWIL1, PJA1, PLAAT4, PLEKHG3, PLGLB1, PLIN1, POTEJ, POU2AF1, PPP1R14D, PRDM7, PRG2, PRSS41, PTGR1,
RACGAP1, RAG2, RBP4, RDH16, REELD1, RETNLB, RFPL3, RIPK3, RRH, S100B, SAMD5, SCGN, SDC1, SERPINB2, SH2D7, SH3PXD2B, SHCBP1L, SIGLEC15, SIGLEC7, SIX2, SLC22A10, SLC22A13, SLC26A1, SLC38A8, SLC6A18,
SLC9A4, SLFN11, SLMAP, SMCO1, SMCO3, SMIM40, SMYD5, SPACA5, SPDEF, SPDYE11, SPEF1, SPMIP10, SPRR2E, SSTR1, SULT1A4, TACR3, TAS2R3, TBC1D26, TBX3, TCAP, TEKT2, TEX13C, TGFBR1, TGM4, TIMD4,
TMEM255A, TMEM275, TMEM72, TMIGD2, TNFAIP6, TRDMT1, TRIM55, TUBA4B, TWF1, TWIST1, UGT2A1, UTP3, VARS1, VAV1, VSIR, VTCN1, VWA5B2, WFDC11, XPNPEP2, ZBED6, ZBTB42, ZBTB49, ZIC3, ZNF441, ZNF837
